Organism: Homo sapiens
Source: Enrichr library Gene Perturbations from GEO
Set type: genes differentially expressed after knockdown, knockout, mutation or overexpression of the named gene
Resource: http://www.ncbi.nlm.nih.gov/geo/

Up-regulated or higher (302):
AP2S1, CD93, PGRMC1, PECAM1, HEY1, FLRT2, HSPA8, UBA52, CCNG1, MT1HL1, GABARAP, DUSP5, GNPAT, PTBP1, RHOJ, SH2B3, PFN1, GLIS2, PSMB3, BCOR, ENC1, RPS9, NFKBIA, ESAM, PLK2,
MKNK2, ELK3, MCL1, KBTBD2, BMX, TALDO1, SRGN, SHANK3, NPC2, RALA, DUSP6, FAM107B, S100A6, PCBP1, WASF2, RAN, INSIG1, NID1, TUBA1B, SNX17, PSMB5, AP3S1, HMGN3, CXXC5, ALDOA,
SEC11A, EIF1, COX8A, GDI2, PALM2AKAP2, IRF2BPL, H1-0, TRIM47, ZFP36L2, MRPS24, H3P6, MT2A, YTHDF2, SH3BP5, KPNA2, NDUFA8, FAM78A, OXA1L, LRRC32, CDC42EP3, FIBP, MYC, TIPE1, ARL6IP5, PRDX1,
PRXL2A, LYVE1, MAFB, SPCS1, EEF2, CTDNEP1, PGF, RGPD8, SERTAD1, PSMA1, ID2, RFLNB, HINT1, RAB5IF, DDIT4, UBE2E2, PTMAP5, IER5, SERPINH1, MOAP1, RPL9, B4GALT5, RNF167, CDKN1A, RBX1,
SOX18, RPL13, JUP, BTF3, ACOT9, TUBB6, FHL2, ILF2, UBE2E1, TUBA1C, JTB, LXN, RPLP0, EEF1G, KIFAP3, TUBB3, RFK, INKA1, LATS2, SOX17, MYL6B, GIMAP4, STARD3NL, JUNB, GDF15,
ADD3, TNFRSF12A, UBE2NL, RPL35A, IDH1, ICAM2, TIPARP, APLN, COX7A2, FAM43A, RGS3, ROBO4, BEX3, PPP1R18, CDH5, TPI1, HOXA9, LDHA, CCNI, TUBB, RPL23A, NHP2, RPL13AP6, SMAD7, KLF10,
RPL29, HYAL2, FLNB, PHB2, AKT1S1, SELENOW, FKBP1A, PSMA6, CHIC2, RNASEK, LTA4H, MRPS14, NRARP, VPS28, INPP1, MEPCE, SLC25A6, LAP3, MGST2, MYOF, NAXE, FOSL1, IGFBP4, SH2D3C, LY96,
APP, CDK2AP1, KDR, MRPL32, CHSY1, PHC2, ATP2B4, IGFBP2, INTS8, FOXC2, CTSA, TCEAL9, FRG1, RTL8C, PIK3C2B, HES1, UQCRH, NPTN, TIE1, TMSB10, SDCBP, HEBP1, TAGLN2, PNN, YTHDF1,
ANP32B, OSTC, KLF4, CDKN1B, PFN2, RACK1, THSD1P1, IFNGR2, DNAJB1, EMP1, RNASE1, GATA3, KRT18, MRFAP1, SNRK, SHE, SLC38A2, NDUFB9, BHLHE40, LTAP1, UBB, FADS2, TCIM, EIF4H, GADD45B,
GJA4, HOMER3, SERBP1, SMIM15, RPL19, ITGA5, STUB1, RPS5, RPN2, PDLIM1, GATA2, RPS23, PTPRO, MTUS1, IER2, TUBB4B, SRP14, S100A10, HIF1A, H2AZ1, S100A16, ISCU, RALB, ATP5PB, PNP,
DAPK1, RPS29, RPL36, FJX1, UQCRQ, MMADHC, RPL17, ACTB, SGK1, SRSF2, CSRP1, PPP1R15B, IFITM2, CLDN5, ACKR3, SH3TC1, EIF3K, TIMP1, MAFF, ID1, EGFL7, YWHAG, EPHA2, UBL5, MARCKSL1,
APOLD1, C2CD2, SCHIP1, SH3BGRL3, CKS2, THAP12, ID3, CHST15, VAT1, PXDC1, AMOTL2, EFNA1, DUSP4, MT-ND4, ARF4, ADM, FAU, AK3, BCL6B, UQCRFS1, RPL35, INAFM2, ZBTB2, RPS14P3, RCC2,
PIGY, FSCN1

Down-regulated or lower (298):
TGFB1I1, RPL21, COMMD8, SLC40A1, DNAJB4, SERINC1, MYO1E, BASP1, TRAPPC1, RPS21, FTH1, NNMT, NUCKS1, HSPA5, CFL1, GJA1, LINC02915, PALMD, SEPTIN2, PSMB4, NCOA7, ARPC3, HSP90B1, CAPZA2, ITGAV,
TBCA, CCDC71L, BIRC2, ADGRL4, MTCH1, OPHN1, GLUL, OAT, EFNB2, LOC642361, TMEM263, KLF6, TSPAN13, SLC7A11, HADHB, YWHAE, DKK1, UHRF2, SMIM26, PAPSS1, DPM1, NUDT4, C6orf62, RPS8, RPL30,
UBE2A, BTG1, THBS1, RPL10A, RPL36A, RPL22, MT1E, CRIM1, PRKACB, IL6ST, MAP1B, HMOX1, HEBP2, LIMS1, MIR663AHG, NSA2, CLEC14A, GNG5, RPL26, PSMC1, TBC1D4, PTGR1, TCEAL4, CSF2RB, CDC50A,
UBC, RGS5, LAPTM4A, EXT1, HSP90AB1, WDR82, ADI1, GADD45A, WASHC4, ERH, CAVIN3, GET1, RPS13, AKAP12, MT-ND3, HNRNPA1, EEF1A1P9, PLA2G4A, CITED2, RPS4X, RPL39, GASK1B, NEK7, CD55, NDUFB1,
CAVIN2, PDE4B, DEPP1, GIMAP2, DYNLT3, TUSC1, GOT2, SELE, PRKAR1A, NQO1, BLCAP, ADAM9, TAX1BP3, PSMC4, CXCR4, TXNRD1, IGFBP7, YIPF5, SOD1, UQCR10, LIPG, CLDN11, GAPDH, RPL27, LUZP6,
KCTD12, RPL41, VEGFC, RPL24, RPL4, TMA7, PICALM, EXOC1, DEK, SAT1, CAV1, NAP1L1, FTL, ANXA1, ANP32A, DDOST, CAV2, VCL, STEAP1, SERPINB2, ARL6IP1, DPYSL2, MGP, HMGN2, PDP1,
ARRDC3, EIF5, BZW1, SF3B1, AP2M1, CCN1, MIR21, MYCBP2, TMSB4X, RPS3A, RPL5, TUBA1A, MT-CO1, IER3, CXCL8, MBNL1, PPP4C, RPS25, EDN1, TPM4, PSMD14, HMGB1, RFTN1, EEF1A1, ANXA7,
MORF4, UBE2E3, SF3B6, BET1, RAP1B, CAPNS1, GIMAP6, ARPC2, DAD1, GTF3C6, PSMB6, NDUFA1, CYP1A1, CTNNB1, PDCD10, ARL4A, WWTR1, KIF5B, YBX1, F2R, HHIP, PLS3, UQCRB, TPM1, IRS2,
ANXA2P2, TGFBR2, NBPF11, CARD6, FABP4, CENPW, RPS20, PTGS2, PCDH10, PSMD11, MCTP1, CCT3, RPL27A, TM2D2, GNG10, RPL23, LBR, RPLP1, PPT1, HMGN1, MT-ND2, PPP2CB, PDIA6, GIMAP7, FAM171A1,
RAI14, SET, ADIPOR2, ACTR3, MALL, ATP6V1A, TM4SF1, YIF1A, RPS11, NFKBIZ, GIMAP8, HHEX, RHOA, PSMA4, HNRNPM, YBX3, MMP1, NUAK1, DDX5, RBBP7, IL33R, PNRC1, PTGER4, PSMC6, MICOS13,
PGAM1, ATP5PF, TNPO1, DAB2, RPS4Y1, PSAP, SETP4, SAP18, DAP3, CD63, DNAJB11, AFF1, LOC643733, ALDH1A1, TOP2B, SNHG6, RPS18, RPL28, ACTN4, RNF139, PDLIM5, KTN1, ZDHHC20, RPL37A, GSTP1,
RAB1A, BLOC1S5, SEC24B, CCN2, GBE1, GNG11, BMP4, STX12, G6PD, YWHAQ, SNCA, ANXA6, DCTN3, PRMT1, PARK7, SCAF8, SLC7A7, ARPC1B, DDT, MDH2, FLNA, BRK1, RPL15

Set: ANGPT1 Stimulation of gene product human GSE9677 sample 2952
Study: GSE9677
